Gene set: CPC006 HCC515 6H-BRD-K81473043-0.35
Species: Homo sapiens
Database: Enrichr library LINCS L1000 Chem Pert
Set type: genes differentially expressed after treatment with a drug or compound
Resource: https://clue.io/

Up-regulated or higher (50):
AKAP8L, AKAP9, ALDH3A2, ANKRD7, ATG4B, AURKA, BABAM2, BCL6, BSPRY, BTD, CAPRIN2, CCDC25, CEACAM7, CHAF1B, CNGB3, COL11A2, COPS7A, COPZ2, CTSS, CYLD, CYP2W1, DICER1, DLK2, DTL, DTNB,
FAH, FNBP1, GAPDH, HSP90B1, HSPH1, IGHM, ITGB3, KLHL21, MELK, NEU2, NREP, OSBPL1A, PHGDH, POLG2, PPID, RECK, RITA1, RNH1, SESN1, STIMATE, TERF2IP, TGFB2, UBE2L6, UBE3B, ZNF586

Down-regulated or lower (49):
DOCK6, ZNF862, ADAM28, ARID1A, CARMIL1, ASAP3, AOX1, FOXG1, ATP6V1D, ATP2B1, ITGA2B, ZNF821, HTR5A, AARS1, RRP1B, NABP2, ATP9A, CACNB2, CPNE3, IL17RC, CLN5, TRIB1, CAPG, NRXN3, ERAP1,
DKK3, ITGA6, H2BC8, ADAMTS7, BBS4, IL1B, PLXND1, CLTB, AK2, SYK, ALX3, ADAMTS8, CALU, ATP2A3, RBMS1, ARID3B, DNASE1L1, ZNF83, APOE, ENDOU, DNAH3, IL1R1, AMDHD2, CMPK1
